Organism: Mus musculus
Source: Enrichr library RNAseq Automatic GEO Signatures Mouse
Set type: genes differentially expressed between conditions of a GEO RNA-seq study

Up-regulated or higher (250):
Grik4, Grp, Gm12418, Fcrl2, AK157302, Acat2, Pisd-ps2, Gmnn, Grb10, Nol4l, Optn, Npr3, Gm20878, Kcnma1, Atp6v0a1, BC035947, Oprd1, Tpk1, Ciapin1, Stambpl1, Ksr1, Txndc11, Slco4c1, Cpeb1, Zkscan16,
Pgf, Ss18l1, Tbc1d24, Nav3, Gm2974, Arhgef28, Tecpr2, Nr4a3, Abcc5, Smyd3, Ehbp1, Chd2, Nipsnap1, Gm27029, Srcap, Entpd3, Aldh7a1, Ftl1-ps1, Plekhd1, Slc24a4, Fhip2a, Atp8a2, Ppcs, Sycp3, Lrriq1,
Scyl2, Kctd2, Cntnap5c, Tenm3, Slc25a12, Elp1, Gm5150, Nipal3, GM43796, Ksr2, Cerkl, Apaf1, Crim1, Lmo7, RP24-176A1.3, Nat10, Coro6, Zc3h18, Mmab, Nt5dc3, Sla2, Pou3f1, Slc38a9, Usp51, Ctps1,
Prss12, Mrps10, Carmil3, Uqcc1, Itga8, Pla2g4e, Snapc4, Kcnd1, Slc10a7, Panx1, Zfp804b, Pnpo, Csnk2a1, Tmem200a, Gm7293, Dock9, Rad51d, Trpc5, Bod1l, Plekhm3, Ptpre, Abl2, Hars1, Dera, Golgb1,
Thsd4, Gm5859, Susd2, Traip, Bbs10, Sorcs1, Htr4, H13, Ccdc88c, Pi4ka, Nuak1, Tmem163, Pcdha9, Galnt16, Ftl2-ps, Ets2, Amer2, Tmem175, Kctd6, Spata31f1a, Mrap2, Grik3, Armcx4, Tcf20, Fancb,
Gm6565, Arfgef3, Tekt5, Cep350, Jun, Fam177a2, Htr5a, Asb1, Mad2l1, Slc6a7, Gm26587, Pdzrn4, Alg10, Pth2r, Zfp629, Neto1, Mboat7, Setd5, Ap3s2, Adcy9, Akap9, Nr4a2, Tpbg, Gm14117, Acot4,
Zxdc, Bbs9, Arhgap21, Armh3, Zfp169, Hyls1, Zscan18, Cdkl2, Pdzd9, Mterf1a, Klhl1, Vps13b, Zfp831, Lyrm9, Hsdl1, Ccdc28a, Cdh13, Etv3, Mid1, Dlgap2, Nek10, Frmpd4, Rassf5, Cdkl1, Sh3rf1,
Glcci1, Gm28036, Zzef1, Sphkap, Tdrp, Rbm43, Zrsr2-ps1, Vgll3, Gm8399, Mettl27, Gm34583, Magee2, Ctbp2, Slc7a8, Atp12a, Lhfpl5, Gm6394, Galnt14, Micu1, Osbpl11, Hinfp, Cetn4, Setdb1, Arl8a, Rtraf-ps,
Gm4202, Raph1, Spata31f1b, Ddx4, Atg13, Dock3, Creg2, Nudcd1, Zfp459, Dpysl3, Rnf217, Gm6505, Stk26, Lmln, Slit1, Ranbp17, Rgs12, Ahcy, Efcab6, Peak1, Jade2, Atp2b3, Stum, Cxadr, Spata31f1d,
Dgkh, Nell1, Spata31f3, Mycbp2, Spen, Tubgcp4, Tbc1d20, Cabcoco1, Gm14403, Sstr2, Rif1, Serinc4, Klf12, Zfp457, Acox3, Cpeb3, Gm12892, Gm11478, Stk36, Rnf150, Cenpu, Tmem150c, Gm3436, Gm6356, Zfp993

Down-regulated or lower (250):
Olfml3, Ednra, Atp6-ps, Ceacam1, Pms1, Sall1, Ahcyl, Creb5, Gas1, Rmdn3, Elk3, Tmem254, Frrs1, Tdrd6, Wfikkn2, Coch, Pde3a, Cybrd1, Chsy1, Slc40a1, Myh1, 2810025M15Rik, Txndc12, Slc7a2, Gm13461,
Zfp994, Rhoj, Gm13722, Axl, Zfp40, Gm8355, Lama3, AC149090.1, Limd1, Gm6900, 4930523C07Rik, Pop4, Rasgef1b, Fgd6, Emp2, Scara3, Nat8f3, St8sia6, Ace2, Klhdc7a, Gab1, Apod, Bdh2, Fth1, Cd33,
Aspn, Tnfrsf1b, Olig2, Gprc5b, Ctnna1, Igdcc4, Maf, Npy1r, Parp12, Atp1a2, Ccdc122, Nuf2, Wdfy1, Cep128, Gpr62, Fcer1g, Mmrn2, Prdx6, H2aj, Patj, Rtp4, CR974586.1, Adhfe1, Hbb-bs, Hopx,
Asb18, Agt, Siglech, Sv2c, Gm4294, Ca2, Cep85, Ikzf1, Gjb6, Rgs5, Gm15772, Cyp11a1, Rreb1, Rmdn1, Rpl3-ps1, Plek, Fam180a, Cyyr1, Inhbb, Gstm6, RP23-179K7.3, Tmem100, Lgals9, Nid1, Ggact,
Ormdl2, Zfp36l1, Serpind1, Qtrt2, Ppp1r16b, Ces2b, Samd9l, Naaa, Elf4, Gm14434, Gm14419, Uxt, Gm7658, Nufip1, Gfap, Rasgrp3, Fuca1, Depdc7, Insm1, Abca9, Pde7b, Rlbp1, Stom, Nrep, Cyp2j6,
Anpep, Prelp, Pla2g7, Gm20708, Fam149b, Fli1, Hspa1l, Klhl6, Tulp3, Nol7, Tgif2, H2bc6, Tusc1, Gm12693, Ctxn3, Podxl, Fabp7, Plaat3, Chchd5, Rtraf, Lpar6, Gbp5, Meis1, Uevld, Ctdsp1,
Dnajc24, Lamp5, Kif22, S100a6, Msl3l2, Rpf1, Gm14295, Bicc1, Olfml2a, Hps5, Sft2d2, Aarsd1, Itih5, Icosl, Lrig3, Cd6, Zfp125, Zfp960, Bco2, Tprkb, Mrpl42, Tnfrsf19, Parp14, Hsd11b1, Gm14296,
Gm10275, Enoph1, Zfp1008, Spag1, Neu4, Nfatc3, Csrp1, Btg2, Vim, Rgs20, Aox3, Nphp3, Rflnb, Gm9385, Slc2a5, Gm11868, Gpr88, Fcgr3, Chac2, Gpr37l1, Ecm2, Zbed6, Mpzl1, Fbxo47, H2-K1,
Ddit4l, Gm15421, Pnp, Dpm1, Cd63, Palld, Trim68, Isca2, Nde1, Zfp273, Coprs, H2bc4, Gm13092, Rpl13a, Dkkl1, Pfdn2, Sod3, Rps11, Zfas1, Lbp, Gm13340, Hba-a1, Layn, Csf1, Rassf2,
Eci2, Mlc1, Pros1, Rsrc1, Gjb2, Fxyd3, Mdfic2, Zfp874a, Aif1l, 2810459M11Rik, BC028528, Pcp4l1, Pax6, Arhgap36, Ybx1, Ccdc190, Arhgef5, Sowahc, Zfp825, Edn3, Ftl1, Atf5, Tek, Gsta4, Casp6

Set: Remodeling Neocortex Episodic Encoding GSE58510 1
Study: GSE58510
